Organism: Homo sapiens
Source: Harmonizome dataset LINCS L1000 CMAP Chemical Perturbation Consensus Signatures
Set type: small molecule perturbation
Association: gene-small molecule associations by differential expression of gene following small molecule perturbation
Measurement: gene expression by L1000 assay

Increased expression (306):
THADA, PBX2P1, TRAPPC9, CXCR3, CSK, AARS1, FOXJ2, RANBP3, EML3, CYFIP1, ATAD3A, FGF21, IL1RN, IMPDH2, RECQL4, PHLDB1, TNPO2, LY6G6D, MYH11, PSME3, CELP, ASH2L, CPSF1, RRP9, ARHGAP1,
TGM2, ILRUN, SCN2B, CDC25A, TEX261, RRP1B, AVP, CLSTN1, SNAPC2, PEX5, TGM3, EPHA2, ITPK1, ST7, XRCC6, CNP, SLC2A8, UBOX5, LIMK1, BSCL2, KRT6A, DDX27, ACTL7B, GP1BB, FRS3,
NFKBIL1, EIF2B4, BCL2L2, TPSAB1, OSGIN1, BCORL1, FAM168B, NEO1, NUDT1, CLUH, ESPL1, PLPPR3, R3HDM1, LAMP1, MDC1, USP19, C1orf35, SNU13, BLMH, GNL1, SIRAL2, DKKL1, CD207, AGPAT1, OXCT2,
ADGRF1, MPP3, VRTN, KRT13, PADI1, ADH7, ZNF106, SRPRA, ASB6, BCL2L11, KRT3, OR1F2P, CHRNB2, ALS2CL, TOMM40, TALDO1, FURIN, MUC6, ABCF3, AAR2, PRKAR2A, EPN1, ALDH3B1, CNPY4, CAMSAP1,
GNAI2, SPRR3, SSRP1, CST3, PPP1R26, GPRIN2, RUVBL2, RRP1, SLC7A10, OBP2A, SKIC2, PRDX6, POU2F2, MLXIPL, PPP2R5D, POLD2, PDCD11, IGF2BP1, STK11, TRPM4, VAV1, SRF, LIMS2, CES1P1, P3H3,
IL7R, RTF2, CACFD1, C6orf47, VASH1, TUSC2, RPH3AL, PARP6, MYL10, KIF1C, NDRG3, PROP1, XRCC3, CELA2B, KDM2A, PKP3, RIPK4, SLC5A6, TTLL5, ADAMTS7, RIC8A, RXRA, TMPRSS11E, IRF6, RPAP1,
HK1, ELAVL3, PIK3CD, TBC1D5, GCN1, FUT1, RABGGTA, EVX1, CFL1, CIC, SPOCK2, MED9, TNFRSF13B, UNC119B, ACP2, SMG7, HACL2, FOCAD, GFUS, FGFR3, ETV7, PTCD1, LCN1, SHARPIN, CTRC,
CCT7, BAZ1B, NUP188, CES1, ZDHHC7, GALE, UBE2Q1, LRRC47, TM9SF4, SLC52A2, AP1M2, MYL9, GTF2IRD1, CRYBG2, LTK, SLA, GAST, AGO1, PGAP2, GPR107, CSNK2A1, TAF15, NAT10, BEX3, MBD3,
SMG5, CALB2, WNT6, NCAPH, RASSF7, POTEKP, TADA3, SLC7A1, RAB3IL1, APC2, CCDC51, TNFRSF1A, LIG1, GPR3, ZNF783, EXTL1, CTSB, PNOC, GAMT, HNRNPUL1, SH3BP1, ZMIZ2, NKIRAS2, GIT1, IQCC,
MBOAT2, FASTKD4, KLC2, GMEB2, MACROH2A2, DENND4B, VWA7, USP5, KIR2DL1, SETD1A, DECR2, TSPAN1, KCNQ4, RNF126, SCAMP2, LMNB2, NRDC, TNS4, LILRB3, CDK12, MTCH2, SIL1, PPM1G, ZNF205, LETM1,
VPS4A, NFRKB, PTCRA, ITCH, CD38, UBN1, BIK, NDUFA3, PEX10, CHMP4A, ZMYM3, QRICH1, CPNE7, HGH1, PDSS2, SPAM1, RBM14, CTRL, TUBGCP2, PTPRS, NOP56, ROM1, SAFB, ADAM19, NSD1,
CRNN, PMEPA1, ACACA, FAM174C, CD1A, TATDN2, TNK1, ADCY8, HUNK, ATP9B, IL1B, POMC, DNAJC13, NCAPH2, A4GALT, CSRP1, HNF1B, SEPTIN11, GTF3C1, MORN1, PRSS22, DOLPP1, SERPINB6, TCL1A, NAP1L4,
CLN6, DTNB, NLRX1, ZNF574, CFAP70, CKAP5

Decreased expression (219):
TMEM50A, AK5, SIRT4, FMR1, FKTN, ITPR1, DNAJC12, GPATCH2L, STC2, RMND1, EN2, RB1CC1, PSD3, DELE1, RNF139, ZNF529, ANKRA2, CASD1, ZFP30, BNIP3L, GABRA4, GNA14, ZNF345, ZBED8, FPGT,
NAA35, CACNB2, ZNF614, CNIH4, DCPH1, ARPP21, FMO5, TRA2A, ALG13, OPRPN, CEP83, ANGEL2, RAB33A, GHR, PCLO, PRKG1, ZNF12, DIS3, TOX, ADPRM, TNFRSF8, FRYL, SLC12A2, ETNPPL, NDUFAF7,
CDKL3, MSTN, MREG, GRIN2C, ARL15, RO60, PLCB1, MICU2, BET1, EXPH5, MED21, ZMYM5, NDUFA5, CDK7, ZNF195, SCIN, ZNF140, CA1, PAM, TAF9, NIPSNAP3B, TPBG, ACTL6A, PGRMC1, COMMD3,
NEK1, MAB21L1, ZDHHC17, NXT2, TUSC3, TRAPPC13, TMED7, LRCH1, SLC39A6, SLC25A46, GDF10, TCTN1, TRADD, OGT, CYP39A1, DENND4A, NDUFA2, F2R, DUSP11, SH3BGRL, GPR15, TSC22D2, ZNF354A, ZNF573, ANO1,
PAIP1, TMOD2, MRPS30, NSUN6, SNX7, SUB1, CETN3, MCCC2, TMEM120B, STAM2, HFE, TRDMT1, GPR22, CCDC82, KLHL3, ZKSCAN8, PEG10, CEP15, CSAD, ZEB1, CEP70, FBXO38, SP100, AK4, CLIC2,
RAD51AP1, MANBA, MSH3, ZNF222, SGCE, BBS7, TXNL4B, SCAI, PDCD6, ZNF235, FGF12, IL20RA, GIN1, STK10, LIPT1, TOGARAM1, ATRX, CNOT8, SPRY1, AP5M1, EGLN3, CAMK4, BLZF1, YARS2, ZNF227,
ARSJ, FAR2, TWIST1, HNRNPH2, ITGA1, ANO3, TSPAN5, CTSC, MOB4, PANK3, BCHE, PSMA5, TRIM9, METTL18, PPFIA4, TCEAL1, YTHDC2, ZNF14, ZNF770, TLK1, GNG13, IER5, FANCL, SCAMP1, KRTAP2-4,
CT55, ANKRD49, SYNJ2BP, NUP42, SIPA1L1, GABRA6, NAIP, ARMCX3, SAR1B, LGALS3, GEMIN8, APOOL, PELI1, RAB28, SLC4A7, PKN2, HBP1, AIMP1, CYP2J2, NRIP3, BTG1, TEFM, SCAF8, ZP2, NBEA,
AP1AR, FAABTP, P2RX4, TLR3, TRAPPC2, FGF14, PAGE1, UBE2B, LOC730101, ECT2, TAT, TRPS1, ISG20L2, NAT2, SPATA7, MIS12, TBC1D15, AGGF1, SLC44A1

Gene list: BRD-K78288885
